Organism: Homo sapiens
Source: BioGRID ORCS
Library: GECKO v2 (CRISPRn, knockout, Cas9)
Format: Pool, positive and negative selection
Genes scored: 18567
Analysis: MaGeCK
Hit criterion: Score.2 (p-Value) < 0.05
Study: Xiao T (2018), PMID 29987050

Hits (1061):
RPL3, PECAM1, CRCP, WASHC1, LINC02875, AK6, H4C15, RPL13, CYP24A1, PARD6B, NPM1, WDR74, BRIP1, POLR2D, RPL17, SOD2, RACK1, MYC, RPS4X, EIF6, FOXA1, TRMT112, RPS28, KATNB1, PROCA1,
METTL2A, PYURF, DUT, TBCA, POLR2I, CIAO2B, PPM1D, RPL11, POP5, SNRPD1, SUMO2, UBE2M, GAPDH, GMPPB, SNRNP25, CCNA2, BCAS3, TAF8, PSMB3, MRPL39, POLRMT, NCOA3, RPL37A, CCDC74A, DET1,
REXO1L1P, HSPE1, EIF2B2, PRIM1, TNFAIP8L2-SCNM1, TMEM94, EIF1, MRPS21, SLC7A6OS, C1orf56, TLCD1, PCNA, CHORDC1, GATA3, H3-3B, GOLGA6L10, MDN1, H2AC20, MRPL4, RPLP2, HAUS3, MARS2, CHMP6, RRP9, PHB2,
CTDP1, SULT1A4, RPS15A, BCAS2, ANP32E, MRPL18, ZNF492, GINS2, RPL21, H2AC19, SLC25A24, NUDT21, PTPMT1, MRPS12, RPL19, PPP4C, CWC25, STX4, SMU1, BCAS1, ROMO1, SNAPC2, PDCD2, PPIAL4F, ATP6V0C,
MPO, RPL18A, GPER1, MRPL53, ELP3, UTP18, DHX33, SMIM5, BOLA2B, RPL34, DOK5, RPL18, LMX1B, SPDEF, RPL32, TUFM, MTRNR2L3, SPC24, SRSF3, NBPF1, IPO7, LSM7, DDX42, DUX4L8, PLK1,
AURKA, OR4S1, SS18L2, NDC1, RPL23, NOTCH2NLA, NDUFB10, PFDN4, DDX5, SMARCB1, LGALS9, TMEM183BP, H2BC21, PGAM1, GOLGA6A, SLC25A26, NDUFS8, ERCC2, FAM86B2, MED8, TBX2, PRICKLE2, MSTO1, TUBGCP4, POLE2,
LINC03124, MRPS23, EIF2S3, BARD1, RPL38, TFAP2C, ELP6, LARS2, ZNHIT2, NPEPL1, XRCC6, GPHRB, BNIPL, IMP4, CD79B, TUBB4B, SFPQ, GOLGA6L4, RAN, SNRNP40, UGT2B10, CDC23, ATP5F1A, DNM2, NME2,
ORC6, COA7, BRF1, ELL, TRPS1, BBS9, DDX20, MED11, ZNF217, MED1, RPUSD4, RPL23A, RBM38, CCT4, TMX2, CCT8, SNUPN, RANGAP1, SART3, RPS18, ELOC, PHF12, BUD31, MIR1915HG, CDC123,
CENATAC, EIF1AX, CDH1, HEATR6, PTMA, CDC45, HEATR1, NUDT17, POLR3B, TRIP13, H3C8, PPP1R15A, NOC4L, SLC25A19, C3orf38, ETNK2, CDC16, MRPL3, RPL13A, VAV3, NUDT16L1, TUBG1, SNAPC3, EIF3I, RPS10-NUDT3,
SF3B4, TTF1, FARSB, CRELD2, POLR3K, UBE2I, CDC20, HMGB1, TMEM230, CHMP1A, PDCL3, SRGAP2, PRMT6, WDR1, OLFML3, STUB1, KNL1, BMP7, SPI1, RPS25, SCRN2, GNAS, NDUFB9, ARFRP1, CFAP298,
MRPS31, LONP1, NBPF4, UBL5, SF3A2, SF1, PDZK1, DEFB114, PPDPF, PPM1E, RPS19, RNASE4, CRKL, RFC3, KCNRG, PIAS3, ARL14EP, YJEFN3, PRDM12, RPS20, RIOK1, POLR2L, OTUD6B, SNRPB, SLC27A2,
RPL27A, ARMC7, MAD2L1, FCF1, POP7, H3C14, NDUFAF5, U2AF2, NOSIP, BRI3, TUBB1, FBXO43, ZW10, NBPF9, HSPA14, METRNL, DDX46, RPS5, SMNDC1, TCP1, CHP1, MSI2, MRPL54, SCAP, ATP5PF,
ADAMTS9, SEH1L, RPAP1, SLC5A7, ATP5PO, ASH2L, PRR25, RPL10, THEM4, C11orf58, NIP7, TOMM22, IARS2, NGFR, COA3, WDR82, SLITRK4, SPATA33, ALDOA, SON, APRT, CYB5R3, MED7, RNF19A, FLG2,
RPL26, FDX2, CFAP20, INO80C, NACA2, TMA7, PIGS, HYAL3, TOMM20, TXNL4A, AMN, RNASEH2A, THOC1, NUP98, HJURP, HSF5, MCM5, EXOSC10, SYS1, RPS24, RRAGA, SNRPF, TLCD3A, PTPN22, VMA12,
RPS27, TTC32, MCM7, LPO, PDE4DIP, AFG2A, RAC3, CDK10, GNB1L, DHRS13, EEF1B2, RETREG3, TRAPPC1, PTPN23, ZPR1, CIAO1, ZNF251, BECN1, BACC1, DUSP4, TUBGCP3, KTI12, SRSF7, INHBB, ARRDC4,
S100A10, RPS29, SRGAP2C, CPSF4, IGSF3, INKA1, GPR61, EIF3D, MRPL44, EPOP, UBA3, ARID5A, YARS2, DDX10, PDE4A, PSMC3, QTGAL, TAF13, PSMG4, RBM42, COPE, EIF3L, SUPT6H, ATP6AP1, GFPT1,
CETN3, CPSF6, COX17, SLC25A22, KIF23, SFT2D3, POLR3C, STMN1, CENPM, CDK2AP2, CASS4, MRPL36, POM121C, ISYNA1, CALCOCO1, IFI30, SMARCC2, ATP5ME, ARHGDIA, PRPF18, HSD17B10, EXOC8, NDUFA13, EIF3H, TEX28,
ATP8B3, POLR3A, RPL36, THAP1, ST20, H2AX, ECD, INTS15, CERS1, FTSJ3, IGBP1, YKT6, EIF3K, PKD1, TBX10, TRA2B, PRPF38B, TUBA1C, MRPS11, POLR3E, RAE1, ATP13A1, KLHL20, ELP5, TEX14,
RPL37, WDHD1, RBP5, PTBP2, TIMM8A, UTP20, CDC5L, ZMYM2, IMP3, TEFM, THRSP, WTIP, RPF2, USP17L15, DDX52, CWC22, NVL, IL12RB1, PREX1, ACE, LPCAT3, RPS19BP1, VCP, FEM1B, RBM39,
GATA5, CAPZB, GOSR2, ARID1A, RSL24D1, VMA22, CMPK1, STRIP1, VPS54, FBXL12, PSMC3IP, GRHL2, KPNB1, CTCFL, NOG, SMARCD2, RASSF5, SOD1, TSR2, NMT1, EIF5AL1, HOXB13, DGCR6, KRT18, SNU13,
HYOU1, OR4F17, ALG10B, TUBA1B, COX6B1, RPP25, SHQ1, OR5M1, ICOS, MSRB2, SAMD4B, THOC7, H2AC13, NUMA1, C2orf69, AEN, WDR70, DHDDS, PSMC1, RPL30, KAT6B, CNIH2, LRRC24, FNTB, REV3L,
RSAD1, UXS1, ALG2, POLR1B, UNC5CL, VPS28, MARCHF6, TRIM28, RPS21, ANGPTL4, MGAT2, ZNF446, DPY30, NOP10, ABHD17A, MRPL41, GEMIN5, NUP93, MRFAP1, BIRC5, PES1, ADAMTSL4, RPL35A, UQCRC1, GJA5,
NPY4R, WAC, PLGLB2, SMG8, WDR43, RPL5, TTYH2, ATP5PB, ATP5F1D, H2BC18, HIPK1, CENPN, SCD, WDR77, PHC3, NKAP, DHX36, GALK1, USP12, NUP160, UPF1, CSTF3, PPP1R15B, CHEK1, FAM157A,
DCPS, NPL, PCF11, RANBP1, QTRT1, GTF2H2C, FDXR, SARS2, RPL15, PFKFB2, PSMB7, MRPS10, VAPB, POLR1E, MDM4, PMF1, TBX4, C9orf85, SMC2, MIF4GD, GABPB2, NAA25, TRAT1, TEDC1, SAFB,
RBMX, ZNF443, RAB25, ANAPC4, SMARCC1, SNX22, ASF1B, PSMD1, SYCP1, NOP16, NPAT, INTS2, FOXM1, RNPS1, PDCD4, ATAD3B, RMI1, MAZ, CCDC28A-AS1, CENPBD1P, UBA5, TRAPPC8, NUP54, INAVA, PHLDA3,
PTGES3L-AARSD1, NR2F2, DPY19L2, SPDYE6, PRM3, TAF5, GOLGA6L1, TNPO2, H3C13, MRPL27, NR1H3, RPLP1, TRAP1, SRP68, SLC25A3, DCTN5, DEPTOR, SRGAP3, LY6G5C, OSGEP, ACLY, NDUFAF8, DHX37, SLC29A4, RNMT,
PMVK, FXN, SPOUT1, RPP38, ADGRF3, NCAPG, PHKG2, VCPIP1, ZNF831, RER1, NAA50, TSLIG2, PSG3, SNX27, ANKRD42, PSMD14, NKX2-8, TSEN54, HDGF, EXOSC6, MKS1, RPS13, LUC7L, PRAMEF13, MRPL57,
SAP130, ZBTB42, ZNF415, ARL8A, MFAP5, CCDC177, NT5C3A, IFT74, OR2F1, GAB4, ANKRD27, SRRM4, RGS7BP, ERCC5, TTC34, PRICKLE4, SPA17, P2RX6, SKOR1, TRIM2, SHROOM4, SLC35F2, PLG, STING1, CHRNB1,
PTP4A2, VASH2, FGF5, VBP1, TEX50, SLC22A11, CSTA, BIK, ZNF420, TCF4, TDRD1, TMEM218, TLK1, TAS2R40, CHST9, NIPAL1, TIAM2, SETD4, MOB3C, SPANXN3, SLC13A3, LPAR5, PTF1A, BTN1A1, WAS,
VPS26C, SOAT1, PRAC1, TNRC6A, VPS37C, TMEM105, ACTRT2, C8orf48, TMEM171, ZNG1E, SHOX_Y, KCNN1, RRM2, GRAMD4, BICRA, MBNL3, MEX3B, NAA16, POFUT1, LCE1B, ZNF57, CASZ1, SCAMP2, TASOR, NECTIN4,
RHOJ, CLEC9A, EML3, SLC2A3, TMEM221, LELP1, MEPE, ITGB1, NXPE2, ZNF786, GCFC2, RBPMS, IL31, SLC19A1, ETFBKMT, AIMP1, TPD52L3, IRAK3, ADAM12, HPS6, PRSS33, IFI16, RFPL2, MRAP2, SYF2,
LRRC7, NT5C1B-RDH14, LRRN4CL, AP1S2, NRIP2, STIM2, NMB, HMX1, LINC01387, HSD17B13, TLE4, ENDOD1, IGFL3, IL23R, SLC22A6, CD300A, B3GNT7, IRF2, FUNDC2, CRISP1, OR5M11, PAXBP1, C16orf89, MAN2B2, SLC9A7,
PRAMEF4, AKR1C4, CEBPA, TMEM41B, SLIT1, CTNNAL1, HOXD4, TEX46, NEIL3, DNAAF9, HOOK3, XG, KRTAP10-5, CTNNBIP1, ARHGAP27, AFP, DYNLL1, HPD, RAP1B, OR8B8, SLK, IFT43, SERTAD4, OR13C9, C11orf97,
CCDC69, ZNF559, MAGEA11, TNRC6B, FAM114A2, KCNT2, ITGB2, COX19, NAGLU, RBL2, RIMS3, TRIQK, C9orf57, CXCL3, KIR3DL1, C12orf71, LAMA3, PAM, PARVA, LY86, PDF, JAG2, GNG11, EMX2, TASOR2,
MIPOL1, CCT6B, RNPC3, ZNF668, TMSB15A, KCND2, OR2T5, TMBIM4, HAND1, EXOC3L2, GAGE10, NKX3-1, HMGCL, CFAP96, CHN1, SPINK14, PRDM9, DGKA, PTN, CREBRF, LAGE3, ZNF195, CFAP70, PIP5K1C, PLCL2,
MRNIP, ZNF256, SNRPN, ARF4, DDX1, OR8B4, NEDD4L, KRTAP23-1, CIMIP5, OXCT2, PRLR, PTGER2, FOXI2, C20orf202, GLDC, TJP2, CAPN5, SGTA, JMY, MEFV, DNAI4, PLAGL1, SYN2, CCDC7, FKBP15,
CAPRIN2, KLRB1, RTKN2, ZDHHC14, GLB1L, ANO4, TYSND1, SPRR1B, DDHD1, CARF, ZFTRAF1, ZNF746, OSTF1, RSPH4A, TWF2, SLC29A3, TGFB3, HNRNPA1L2, LRRIQ3, ZC3H13, TGDS, OLR1, ZNF599, ZNF705B, RABL3,
CLPSL1, KRT7, OR4L1, OLIG1, UBE2NL, HDDC2, LEKR1, HSD17B7, PSORS1C2, SYCE1, SEMA3E, ATRIP, GNPTG, PADI1, RALGPS2, CACNB2, OR5B17, ENTHD1, ZNF146, AREL1, TGIF2LX, ARL2BP, CDKN2B, SLC4A7, KDM5D,
VAMP7_X, PANK2, SLC39A1, MAPKAPK3, ZNF182, NGF, FRMD5, OCLN, POPDC1, ARMCX1, SUB1, RBM45, TMEM38B, SERPINA3, BASP1, ARHGAP26, LIPI, APBB1IP, SNX16, ANKRD18B, SEC31B, HOXC6, SNAP91, SPOCK3, COLEC11,
CLEC2D, PPIP5K2, CHLSN, CRIPT, NADK2, EEA1, HTRA1, KCNH8, BSX, KLRG1, STARD6, PRR19, CXCL8, SLC25A34, PLPP6, PIWIL2, CMSS1, ASPH, MTNAP1, NNMT, C5orf58, TUBA3E, ANKRD7, FCN2, ZNF776,
PRKCA, PIM2, GPALPP1, SHE, ZCCHC18, FOXI1, PLXNB2, ODAM, PCED1B, ABI2, DGKG, SREK1IP1, SCN7A, HOATZ, USP40, KIRREL2, ZNF479, ATP6V0A4, PRAMEF11, HDAC9, ATP11B, SAA2, ZSCAN31, ULK4, MS4A1,
SPZ1, HAVCR2, CAMK2D, PLEKHA7, TRIM67-AS1, CARMIL3, DAO, ACOT9, INPP5F, TSPAN19, LINC02874, PATE4, C10orf62, LSP1, ST7L, BSPH1, OR14A16, PDE10A, ERBIN, SGK3, CCDC172, BOLL, BEX5, WASL, TRIM38,
NMNAT1, SMR3A, RSPH10B2, ATP5F1C, ADGRV1, TATDN1, ZDHHC20, RPL22L1, CCDC9, CEACAM4, TRIM72

Screen: Cell-essential genes and growth restrictive genes in MCF-7, E2 (17β-estradiol) 10 nM
The authors screened breast cancer cell lines in the presence and absence of estrogen to look for genes whose loss could confer growth in the absence of estrogen and genes whose loss affects cell viability.
Cells: MCF-7 (Breast Adenocarcinoma Cell Line)
Setup: Timecourse, 4 Weeks, E2 (17β-estradiol) 10 nM
Phenotype: cell proliferation
